Organism: Homo sapiens
Source: Harmonizome dataset Carcinogenome Chemical Perturbation Carcinogenicity Signatures
Set type: small molecule perturbation
Association: gene-small molecule perturbation associations by differential expression of gene following small molecule perturbation
Measurement: gene expression by L1000 assay

Increased expression (39):
AGR2 EAPP MAMLD1 COMP BDH1 C5 SATB1 PSMA6 MT1H SRP54 SRC DRC9 BAZ1A COPS5 TIMM17B CRELD2 NUCB2 THYN1 MT1G ITM2C CCNB1IP1 MT1F DYRK4 NANS DPF2
HDAC1 MT1E RPL30 ASCC1 RPL34 DPM1 UGT2B15 NCOA4 PRKCH RPF1 GTF2B SPTSSA SHTN1 RPL3

Decreased expression (33):
KRT14, VAT1, STUB1, PMM2, CDKN1B, NSDHL, VDAC1, RHOT2, TSR3, HSPA1A, SPTB, NAA10, RAI14, MRPL30, KCNK12, PHLDA3, HIF1A, MTCL1, LY6G6C, CENPT, COXFA4L2, CTBP1, FAIM, IL20RA, CHD8,
WDR6, SNRNP25, TUFT1, CXCL14, FAM50A, SNAP91, CIAPIN1, GDI1

Gene list: CRCGN015_MCF10A.TP53.M_24H:H11
maleic hydrazide 33.1 um perturbation at 24 h in MCF10A.TP53.M (Carcinogenome)
